naftifine-3536
Homo sapiens, Harmonizome dataset CMAP Signatures of Differentially Expressed Genes for Small Molecules

Set type: small molecule perturbation
Association: gene-small molecule associations by differential expression of gene following small molecule perturbation
Measurement: gene expression by microarray

Increased expression (99):
- NMT2 (N-myristoyltransferase 2)
- BBS9 (Bardet-Biedl syndrome 9)
- TNFAIP3 (TNF alpha induced protein 3)
- GOSR2 (golgi SNAP receptor complex member 2)
- MLLT10 (MLLT10 histone lysine methyltransferase DOT1L cofactor)
- CD55 (CD55 molecule (Cromer blood group))
- RELB (RELB proto-oncogene, NF-kB subunit)
- CR2 (complement C3d receptor 2)
- CCNG2 (cyclin G2)
- PPP3R1 (protein phosphatase 3 regulatory subunit B, alpha)
- DUSP10 (dual specificity phosphatase 10)
- VEGFA (vascular endothelial growth factor A)
- SLC7A1 (solute carrier family 7 member 1)
- INHBE (inhibin subunit beta E)
- ZFP64 (ZFP64 zinc finger protein)
- SNX13 (sorting nexin 13)
- ADGRF5 (adhesion G protein-coupled receptor F5)
- CLGN (calmegin)
- DSCAM (DS cell adhesion molecule)
- FGD1 (FYVE, RhoGEF and PH domain containing 1)
- SH3TC1 (SH3 domain and tetratricopeptide repeats 1)
- SLC7A11 (solute carrier family 7 member 11)
- CAPN9 (calpain 9)
- TES (testin LIM domain protein)
- ZNF76 (zinc finger protein 76)
- MARS1 (methionyl-tRNA synthetase 1)
- TRD (T cell receptor delta locus)
- UGT8 (UDP glycosyltransferase 8)
- GRB10 (growth factor receptor bound protein 10)
- PKD1 (polycystin 1, transient receptor potential channel interacting)
- FMOD (fibromodulin)
- CYP19A1 (cytochrome P450 family 19 subfamily A member 1)
- OASL (2'-5'-oligoadenylate synthetase like)
- HERC5 (HECT and RLD domain containing E3 ubiquitin protein ligase 5)
- PRR4 (proline rich 4)
- GADD45A (growth arrest and DNA damage inducible alpha)
- DTNA (dystrobrevin alpha)
- TTLL4 (tubulin tyrosine ligase like 4)
- ICAM1 (intercellular adhesion molecule 1)
- PHKG1 (phosphorylase kinase catalytic subunit gamma 1)
- ATF3 (activating transcription factor 3)
- ETV5 (ETS variant transcription factor 5)
- IDUA (alpha-L-iduronidase)
- PMAIP1 (phorbol-12-myristate-13-acetate-induced protein 1)
- ZFX (zinc finger protein X-linked)
- LILRA1 (leukocyte immunoglobulin like receptor A1)
- SYNE3 (spectrin repeat containing nuclear envelope family member 3)
- GK3 (glycerol kinase 3)
- BLNK (B cell linker)
- ADAM22 (ADAM metallopeptidase domain 22)
- PER1 (period circadian regulator 1)
- NEAT1 (nuclear paraspeckle assembly transcript 1)
- THBS3 (thrombospondin 3)
- MECOM (MDS1 and EVI1 complex locus)
- ADCK2 (aarF domain containing kinase 2)
- PAWR (pro-apoptotic WT1 regulator)
- ARHGEF2 (Rho/Rac guanine nucleotide exchange factor 2)
- PCK2 (phosphoenolpyruvate carboxykinase 2, mitochondrial)
- FGD6 (FYVE, RhoGEF and PH domain containing 6)
- DDIT3 (DNA damage inducible transcript 3)
- PPP1R15A (protein phosphatase 1 regulatory subunit 15A)
- ASNS (asparagine synthetase (glutamine-hydrolyzing))
- MAK (male germ cell associated kinase)
- MPZ (myelin protein zero)
- ARHGAP35 (Rho GTPase activating protein 35)
- MAFF (MAF bZIP transcription factor F)
- CHAC1 (ChaC glutathione specific gamma-glutamylcyclotransferase 1)
- BMAL1 (basic helix-loop-helix ARNT like 1)
- PEX16 (peroxisomal biogenesis factor 16)
- DYSF (dysferlin)
- VLDLR (very low density lipoprotein receptor)
- NUPR1 (nuclear protein 1, transcriptional regulator)
- EXOG (exo/endonuclease G)
- DNAH17 (dynein axonemal heavy chain 17)
- KLHL24 (kelch like family member 24)
- SLC48A1 (solute carrier family 48 member 1)
- H6PD (hexose-6-phosphate dehydrogenase/glucose 1-dehydrogenase)
- ZNF419 (zinc finger protein 419)
- DDX60 (DExD/H-box helicase 60)
- KANSL3 (KAT8 regulatory NSL complex subunit 3)
- LOC729164
- EML2 (EMAP like 2)
- NOP16 (NOP16 nucleolar protein)
- H2BC17 (H2B clustered histone 17)
- TRDMT1 (tRNA aspartic acid methyltransferase 1)
- SPRY4 (sprouty RTK signaling antagonist 4)
- GNG4 (G protein subunit gamma 4)
- ZNF3 (zinc finger protein 3)
- BMP6 (bone morphogenetic protein 6)
- RPS3A (ribosomal protein S3A)
- FGF18 (fibroblast growth factor 18)
- DDIT4 (DNA damage inducible transcript 4)
- NFIL3 (nuclear factor, interleukin 3 regulated)
- RPS6KA2 (ribosomal protein S6 kinase A2)
- PACC1 (proton activated chloride channel 1)
- AP1S1 (adaptor related protein complex 1 subunit sigma 1)
- HMOX1 (heme oxygenase 1)
- SMARCD3 (SWI/SNF related BAF chromatin remodeling complex subunit D3)
- GRB7 (growth factor receptor bound protein 7)

Decreased expression (98):
CYP1A1, CHMP6, ACAD10, POM121, OR7E47P, SECTM1, H2AC14, NUP62CL, VEGFC, SH2B3, FSTL3, AKAP12, STARD5, ZNF574, HOXC10, TMEM121, CALCOCO1, FOXN2, MC1R, LAMB1, KLF2, CST6, PIM2, UPK3B, RASL11B,
TOPORS, RTL10, MAST3, LRIG1, EFNA3, GNAT2, LCP1, TNFSF9, NCALD, ADM, TSGA10, CCNO, SHPK, AKR1B10, NNAT, MAGEA6, PLA2G3, SLC41A3, PALM, OPA3, TENT5C, PDP1, CLN6, USP5, BCL9,
CTDP1, ZNF639, C5AR2, XRCC3, KLK5, TAF15, MVD, DYNC2H1, DAGLA, ZC3H3, FLNC, ZNF701, RAD54L, CCDC121, OR7E156P, ABCC6, KBTBD11, SERPINE2, LIN7A, CCDC85C, FDXR, RUSC2, NPM3, PRR14L, SCAI,
TSPAN5, LAX1, SEMA6D, ABHD17B, CYP26A1, CAPN5, PRODH, P2RY6, SPANXC, DYRK3, ROBO3, EEF2KMT, PIK3R2, TOP6BL, FER, MUM1, HOXC5, BEGAIN, H2AC15, TTLL1, MUL1, ZNF34, SCARA3
